Organism: Homo sapiens
Source: Harmonizome dataset LINCS L1000 CMAP Chemical Perturbation Consensus Signatures
Set type: small molecule perturbation
Association: gene-small molecule associations by differential expression of gene following small molecule perturbation
Measurement: gene expression by L1000 assay

Increased expression (2):
- ZNF549 (zinc finger protein 549)
- PAEP (progestagen associated endometrial protein)

Decreased expression (1):
- RPS6 (ribosomal protein S6)

Set: BRD-K90305015
